Organism: Homo sapiens
Source: Enrichr library LINCS L1000 Chem Pert
Set type: genes differentially expressed after treatment with a drug or compound
Resource: https://clue.io/

Up-regulated or higher (32):
- ABR (ABR activator of RhoGEF and GTPase)
- ALOX5 (arachidonate 5-lipoxygenase)
- ANO3 (anoctamin 3)
- APOA1 (apolipoprotein A1)
- ART3 (ADP-ribosyltransferase 3 (inactive))
- ATXN2L (ataxin 2 like)
- BRD3OS (BRD3 opposite strand)
- CD4 (CD4 molecule)
- CDH3 (cadherin 3)
- CPNE3 (copine 3)
- DR1 (down-regulator of transcription 1)
- DTNA (dystrobrevin alpha)
- ESYT1 (extended synaptotagmin 1)
- ETAA1 (ETAA1 activator of ATR kinase)
- H2BC8 (H2B clustered histone 8)
- HAVCR1 (hepatitis A virus cellular receptor 1)
- IL16 (interleukin 16)
- INTS9 (integrator complex subunit 9)
- ITGA2B (integrin subunit alpha 2b)
- MEST (mesoderm specific transcript)
- MIF (macrophage migration inhibitory factor)
- MTMR7 (myotubularin related protein 7)
- NCR1 (natural cytotoxicity triggering receptor 1)
- PGAM1 (phosphoglycerate mutase 1)
- PLEKHH3 (pleckstrin homology, MyTH4 and FERM domain containing H3)
- POLR2I (RNA polymerase II subunit I)
- PPFIBP2 (PPFIB scaffold protein 2)
- PTPRF (protein tyrosine phosphatase receptor type F)
- PVR (PVR cell adhesion molecule)
- RPS6KB1 (ribosomal protein S6 kinase B1)
- SPATA6 (spermatogenesis associated 6)
- ZNF335 (zinc finger protein 335)

Down-regulated or lower (24):
ABCA5, ADGRE5, AGL, APOC4, ASGR2, ASH1L, BEND5, BRCA2, CACNB1, CD320, CD7, CDC14B, CNOT6, DNAH9, EAF2, ENPP1, GP2, H3C11, HDGFL3, ICOS, KRT31, LAPTM4A, NQO2, NR4A2

Gene list: CPC007 HT29 24H-12k-612s-10.0
